Organism: Homo sapiens
Source: Harmonizome dataset Tahoe Therapeutics Tahoe 100M Perturbation Atlas
Set type: drug perturbation
Association: gene-drug perturbation associations by differential expression of gene following drug perturbation
Measurement: gene expression by RNA-seq

Increased expression (100):
- LMO7 (LIM domain 7)
- LOC102724023 (glutamine amidotransferase class 1 domain containing 3B)
- HSP90AA1 (heat shock protein 90 alpha family class A member 1)
- SPTBN1 (spectrin beta, non-erythrocytic 1)
- RPS3 (ribosomal protein S3)
- GDA (guanine deaminase)
- MYOF (myoferlin)
- HSP90AB1 (heat shock protein 90 alpha family class B member 1)
- HNRNPA2B1 (heterogeneous nuclear ribonucleoprotein A2/B1)
- NEDD4L (NEDD4 like E3 ubiquitin protein ligase)
- PTPRK (protein tyrosine phosphatase receptor type K)
- TIPARP (TCDD inducible poly(ADP-ribose) polymerase)
- HSPA8 (heat shock protein family A (Hsp70) member 8)
- DSPP (dentin sialophosphoprotein)
- RPS6 (ribosomal protein S6)
- EZR (ezrin)
- GOLGB1 (golgin B1)
- SOS1 (SOS Ras/Rac guanine nucleotide exchange factor 1)
- TMC5 (transmembrane channel like 5)
- TJP1 (tight junction protein 1)
- DSTN (destrin, actin depolymerizing factor)
- RPL18 (ribosomal protein L18)
- RPS12 (ribosomal protein S12)
- MYH9 (myosin heavy chain 9)
- PCSK5 (proprotein convertase subtilisin/kexin type 5)
- KLF5 (KLF transcription factor 5)
- SH3RF1 (SH3 domain containing ring finger 1)
- SEPTIN9 (septin 9)
- MACC1 (MET transcriptional regulator MACC1)
- EIF2AK1 (eukaryotic translation initiation factor 2 alpha kinase 1)
- IFI6 (interferon alpha inducible protein 6)
- PPP1R15A (protein phosphatase 1 regulatory subunit 15A)
- EIF4G2 (eukaryotic translation initiation factor 4 gamma 2)
- APLP2 (amyloid beta precursor like protein 2)
- SLC38A2 (solute carrier family 38 member 2)
- ITGA2 (integrin subunit alpha 2)
- AKAP9 (A-kinase anchoring protein 9)
- NCEH1 (neutral cholesterol ester hydrolase 1)
- ROCK2 (Rho associated coiled-coil containing protein kinase 2)
- ADGRF1 (adhesion G protein-coupled receptor F1)
- TAPBP (TAP binding protein)
- RPL26 (ribosomal protein L26)
- LIMA1 (LIM domain and actin binding 1)
- IFI27 (interferon alpha inducible protein 27)
- ATP11A (ATPase phospholipid transporting 11A)
- STAT1 (signal transducer and activator of transcription 1)
- NFE2L1 (NFE2 like bZIP transcription factor 1)
- RBM47 (RNA binding motif protein 47)
- TMED9 (transmembrane p24 trafficking protein 9)
- TMF1 (TATA element modulatory factor 1)
- DST (dystonin)
- MCU (mitochondrial calcium uniporter)
- LPP (LIM domain containing preferred translocation partner in lipoma)
- KLF6 (KLF transcription factor 6)
- GALNT5 (polypeptide N-acetylgalactosaminyltransferase 5)
- AHR (aryl hydrocarbon receptor)
- GULP1 (GULP PTB domain containing engulfment adaptor 1)
- BRD2 (bromodomain containing 2)
- AREG (amphiregulin)
- RPS2 (ribosomal protein S2)
- UGCG (UDP-glucose ceramide glucosyltransferase)
- SRRM2 (serine/arginine repetitive matrix 2)
- SGMS2 (sphingomyelin synthase 2)
- SLTM (SAFB like transcription modulator)
- ASPH (aspartate beta-hydroxylase)
- LURAP1L (leucine rich adaptor protein 1 like)
- TNFRSF21 (TNF receptor superfamily member 21)
- TMSB4X (thymosin beta 4 X-linked)
- NPM1 (nucleophosmin 1)
- ATF3 (activating transcription factor 3)
- EIF3A (eukaryotic translation initiation factor 3 subunit A)
- LCN2 (lipocalin 2)
- PMM2 (phosphomannomutase 2)
- RPL14 (ribosomal protein L14)
- ATP2B1 (ATPase plasma membrane Ca2+ transporting 1)
- SON (SON DNA and RNA binding protein)
- AGR3 (anterior gradient 3, protein disulphide isomerase family member)
- FOSB (FosB proto-oncogene, AP-1 transcription factor subunit)
- MYO1E (myosin IE)
- PDAP1 (PDGFA associated protein 1)
- UGT1A6 (UDP glucuronosyltransferase family 1 member A6)
- ANXA1 (annexin A1)
- CATSPERB (catsper channel auxiliary subunit beta)
- TMA7 (translation machinery associated 7 homolog)
- ANKRD12 (ankyrin repeat domain 12)
- CRIM1 (cysteine rich transmembrane BMP regulator 1)
- TBC1D8 (TBC1 domain family member 8)
- FYTTD1 (forty-two-three domain containing 1)
- XAF1 (XIAP associated factor 1)
- RPL19 (ribosomal protein L19)
- NFE2L2 (NFE2 like bZIP transcription factor 2)
- GOLGA4 (golgin A4)
- MBNL2 (muscleblind like splicing regulator 2)
- NARS1 (asparaginyl-tRNA synthetase 1)
- LMNA (lamin A/C)
- SET (SET nuclear proto-oncogene)
- SP100 (SP100 nuclear body protein)
- MGAT5 (alpha-1,6-mannosylglycoprotein 6-beta-N-acetylglucosaminyltransferase)
- TPM3 (tropomyosin 3)
- SPATA13 (spermatogenesis associated 13)

Decreased expression (100):
NPSR1 FGFR2 HSP90B1 HSPA5 TPT1 GAPDH CEACAM6 CEMIP PDIA3 CTNNB1 MAML2 S100A6 HSD17B12 RPLP1 GMDS P4HB TMSB10 KRT18 RPS25 S100A10 RPS24 ITGB4 HLA-E WDR45B EMP1
SREBF2 HLA-A PDIA4 ZFAND3 UBC ERO1A PTMA LYZ INSIG1 AGAP1 LLGL2 SCD KDM3A DLG1 NF1 ANLN AGR2 KRT8 BCL2L1 FDFT1 GNAS ACSL3 TAF15 TRPS1 CD46
ACACA PGK1 CALR SLC25A36 BIRC6 KRT7 WARS1 GFPT1 PKM RPS27A WSB1 RAB6A TMEM123 RPS16 RPL36A TMCC1 USP34 KLHL29 COG5 FLNB MED13 STAU1 TNFRSF10B ANXA2 KLK10
ZNF207 ACSS2 CANX ASNS ZNF609 SLC2A1 TMBIM1 CHCHD2 PICALM ACTG1 NDRG1 PTPN12 AUTS2 CCNY AVL9 RREB1 RNF43 EHBP1 RPL39 PTK2 EEF2 YWHAZ HMGCS1 SLC6A14 HM13

Set: AZD-7648_KATO III
AZD-7648 perturbation in KATO III cell line (Tahoe Therapeutics)
